Organism: Homo sapiens
Source: Enrichr library LINCS L1000 Chem Pert
Set type: genes differentially expressed after treatment with a drug or compound
Resource: https://clue.io/

Up-regulated or higher (122):
ADM, ALCAM, ALDOC, ANXA1, AQP3, ATF3, ATP1A2, ATP6V0B, AURKA, BAG3, C1orf115, CADM1, CALD1, CAPG, CCK, CCNG2, CD36, CDKN1A, CENPE, CLDN5, COASY, CSGALNACT1, CSRP2, CST3, CTSL,
CYTH1, EGR1, EMP1, EVL, EZR, FERMT2, FHL1, FLNB, GABARAPL1, GADD45B, GDI1, GNG11, GPM6B, GPNMB, GPRC5B, GPX3, GSN, H1-2, H2AC6, H2AC8, H2BC10, H2BC12, H2BC12L, H2BC21, H2BC4,
H2BC5, H2BC6, H2BC7, H2BC8, H2BC9, H3-3B, H3C10, H4C8, HDAC9, ID2, IL1R2, IL7R, JAG1, KCTD5, KIFBP, KLF6, KPNA2, KRT14, KRT23, LAMP1, LGMN, LPAR6, MAP2K1, MAP4K4, MYBL1,
NCOA2, NDRG1, NELL2, NPTX2, NUP58, PCBP2, PDGFA, PDLIM5, PDZK1IP1, PI3, PLEKHB2, PLK2, PLOD2, PMAIP1, PMP22, PPM1B, PPP1R12A, PRNP, PTGER4, PTN, RAB2A, RBM25, RNF11, S100A7, S100A8,
SARAF, SCARB2, SCPEP1, SELENBP1, SERPINB2, SFN, SGK1, SLC11A2, SLC25A14, SPRR1A, SPRR1B, TACC1, TERF1, TMSB15A, TRIM36, TSC22D3, TUBB2A, TUFT1, WDR47, WIF1, WT1, ZBTB18

Down-regulated or lower (86):
AK2 ALG8 ASCC3 BEX3 BRCA1 C1RL CAD CBS CD44 CDH11 CDK4 COA3 COL1A1 COL3A1 COL5A1 COL6A3 COMT CPA3 CTSK DALRD3 DCN DDX17 DENND2D DLK1 DNAJC12
DNPH1 DRAM1 EMG1 ENOSF1 F12 FAM216A FBN1 FIS1 IARS1 ICA1 IFRD2 IMPDH2 LAPTM4B LOXL1 LRBA LUM MAP7 MCM7 MLPH MRPL12 MRPL20 MRPL3 MRPS16 MUC5B MXRA5
MYH10 NAMPT NDUFAF3 NHP2 NIPSNAP1 OXLD1 PAICS PDGFRA PIGP PLAC8 PLAT PLSCR3 PTGIS PUS7 PXDN PYCR1 RFC5 RPRD1A RUNX1 RUVBL1 RWDD2B SERPINA1 SFRP4 SIGMAR1 SLC2A10
STAT1 TAF10 THTPA TIMM9 TMCO6 TMEM176B TYMP TYMS VWA8 XBP1 ZWINT

Gene set: LJP005 HT29 24H-WZ-3105-0.12
